CPC006 RMUGS 6H-BRD-K90826279-20.0
Homo sapiens, Enrichr library LINCS L1000 Chem Pert

Set type: genes differentially expressed after treatment with a drug or compound
Resource: https://clue.io/

Up-regulated or higher (42):
ZWINT, CEACAM1, BABAM2, SPX, GLI2, ZXDB, BCL7A, NVL, EFNA5, CREBBP, COG7, GYS1, GRIN2C, TESK1, ZXDC, ADGRB3, EPOR, FOXG1, CRY2, EEF1A1, ADH5, DAZAP1, CREBZF, GOLGB1, DDX19A,
APEH, CENPM, HNRNPL, HIGD1A, NPHS2, AP3S2, KCNQ3, C6orf62, SMARCA4, ASRGL1, DNAAF2, AGXT, AGL, CEP135, CEP83, DPM3, BCAT2

Down-regulated or lower (52):
ALDH9A1, GJB3, HOXB8, IGHMBP2, PGAM1, CLCNKB, LGALS8, APC2, PLSCR2, GSAP, DBI, ALDOA, ELK4, OLFML2B, CLEC2B, KCNA3, CYP1A2, TAFAZZIN, IL21R, BAG3, ZNF335, ING1, SYNRG, CPSF4, ITCH,
MPP3, PPP1R14B, OPRPN, KAZN, PCNA, PRNP, KCNJ12, PLXDC1, TBC1D1, ACAA2, USP15, RPS6KB1, OAT, ALG12, ENDOU, TAF4, COPZ1, NQO2, PHKA1, SLC29A1, HFE, ATP2B3, OR10J1, TJAP1, CLEC1B,
KLHL9, KCND3
